propafenone-5437
Homo sapiens, Harmonizome dataset CMAP Signatures of Differentially Expressed Genes for Small Molecules

Set type: small molecule perturbation
Association: gene-small molecule associations by differential expression of gene following small molecule perturbation
Measurement: gene expression by microarray

Increased expression (97):
- LOC644450
- KDM8 (lysine demethylase 8 (putative))
- MED25 (mediator complex subunit 25)
- SULT4A1 (sulfotransferase family 4A member 1)
- PEX6 (peroxisomal biogenesis factor 6)
- KIF13B (kinesin family member 13B)
- MAN1C1 (mannosidase alpha class 1C member 1)
- IRS2 (insulin receptor substrate 2)
- GREB1 (growth regulating estrogen receptor binding 1)
- PDLIM3 (PDZ and LIM domain 3)
- SIGLEC8 (sialic acid binding Ig like lectin 8)
- BICDL1 (BICD family like cargo adaptor 1)
- NR3C1 (nuclear receptor subfamily 3 group C member 1)
- SHFL (shiftless antiviral inhibitor of ribosomal frameshifting)
- KIR2DL1 (killer cell immunoglobulin like receptor, two Ig domains and long cytoplasmic tail 1)
- OASL (2'-5'-oligoadenylate synthetase like)
- DDX60 (DExD/H-box helicase 60)
- SLC7A11 (solute carrier family 7 member 11)
- COL4A2 (collagen type IV alpha 2 chain)
- MAPK14 (mitogen-activated protein kinase 14)
- TNFRSF8 (TNF receptor superfamily member 8)
- TYRP1 (tyrosinase related protein 1)
- MAOB (monoamine oxidase B)
- VSNL1 (visinin like 1)
- POLM (DNA polymerase mu)
- GLYR1 (glyoxylate reductase 1 homolog)
- ADGRF5 (adhesion G protein-coupled receptor F5)
- H4C5 (H4 clustered histone 5)
- GABRQ (gamma-aminobutyric acid type A receptor subunit theta)
- HSF1 (heat shock transcription factor 1)
- USP22 (ubiquitin specific peptidase 22)
- SIRT5 (sirtuin 5)
- PIK3CD (phosphatidylinositol-4,5-bisphosphate 3-kinase catalytic subunit delta)
- MFAP5 (microfibril associated protein 5)
- PLAU (plasminogen activator, urokinase)
- ADGRG1 (adhesion G protein-coupled receptor G1)
- VPS50 (VPS50 subunit of EARP/GARPII complex)
- TSPAN9 (tetraspanin 9)
- ARHGAP22 (Rho GTPase activating protein 22)
- ADAMTS6 (ADAM metallopeptidase with thrombospondin type 1 motif 6)
- HNF1B (HNF1 homeobox B)
- GDF9 (growth differentiation factor 9)
- IFIT1 (interferon induced protein with tetratricopeptide repeats 1)
- EDA (ectodysplasin A)
- PBXIP1 (PBX homeobox interacting protein 1)
- DUSP4 (dual specificity phosphatase 4)
- POU2F3 (POU class 2 homeobox 3)
- WNK1 (WNK lysine deficient protein kinase 1)
- ST3GAL5 (ST3 beta-galactoside alpha-2,3-sialyltransferase 5)
- MAFF (MAF bZIP transcription factor F)
- PIDD1 (p53-induced death domain protein 1)
- ADD2 (adducin 2)
- FBXO40 (F-box protein 40)
- TEF (TEF transcription factor, PAR bZIP family member)
- ZFYVE9 (zinc finger FYVE-type containing 9)
- CRYGC (crystallin gamma C)
- TRD (T cell receptor delta locus)
- ARHGEF4 (Rho guanine nucleotide exchange factor 4)
- INSIG1 (insulin induced gene 1)
- NMNAT2 (nicotinamide nucleotide adenylyltransferase 2)
- TENT5C (terminal nucleotidyltransferase 5C)
- ICA1 (islet cell autoantigen 1)
- OCLM
- TRIM31 (tripartite motif containing 31)
- NTNG1 (netrin G1)
- CDC42 (cell division cycle 42)
- OR12D2 (olfactory receptor family 12 subfamily D member 2)
- SERPINA5 (serpin family A member 5)
- FBXL7 (F-box and leucine rich repeat protein 7)
- TLE4 (TLE family member 4, transcriptional corepressor)
- DEPP1 (DEPP autophagy regulator 1)
- PIM1 (Pim-1 proto-oncogene, serine/threonine kinase)
- RELB (RELB proto-oncogene, NF-kB subunit)
- MECOM (MDS1 and EVI1 complex locus)
- ACVR1B (activin A receptor type 1B)
- NKX3-2 (NK3 homeobox 2)
- BEGAIN (brain enriched guanylate kinase associated)
- RUNDC3A (RUN domain containing 3A)
- SLC35E2A (solute carrier family 35 member E2A (pseudogene))
- NUPR1 (nuclear protein 1, transcriptional regulator)
- BMERB1 (bMERB domain containing 1)
- TFPI (tissue factor pathway inhibitor)
- TAS2R10 (taste 2 receptor member 10)
- LAG3 (lymphocyte activating 3)
- RAB40AL (RAB40A like)
- MAGEA5P (MAGE family member A5, pseudogene)
- GSTA3 (glutathione S-transferase alpha 3)
- ZER1 (zyg-11 related cell cycle regulator)
- PDK4 (pyruvate dehydrogenase kinase 4)
- SOX21 (SRY-box transcription factor 21)
- GCKR (glucokinase regulator)
- RAP2A (RAP2A, member of RAS oncogene family)
- CALD1 (caldesmon 1)
- PLEKHG3 (pleckstrin homology and RhoGEF domain containing G3)
- MC5R (melanocortin 5 receptor)
- CYP7B1 (cytochrome P450 family 7 subfamily B member 1)
- DSG3 (desmoglein 3)

Decreased expression (98):
ACBD4, ADORA2B, ALG12, ANP32A-IT1, ARHGDIB, ARHGDIG, ARHGEF17, ARHGEF26, ARHGEF6, C10orf95, C2CD2, CA5BP1, CCNO, CD82, CD83, CEBPA, CHST8, CLN6, CUL9, DAPP1, DGAT1, DPY19L1P1, DZANK1, EHMT1, EMID1,
EPB41L5, ERN2, FLJ11710, FLJ22184, FLT4, FOSL1, GLB1L, GTF2A1, GTF2F2, GUSBP3, H2AC15, H4C1, HIRA, IL17RA, IRF2BP1, IRX4, KCNK12, KDM5C, KPNA5, LOC100286895, MACF1, MBNL3, MICOS10P1, MITF, MPI,
MRPL41, MRPS18C, MYL5, MYO1F, NCALD, NES, NOL12, PCSK7, PHC1, PIGZ, PLCXD1, PLEKHA2, PLEKHB1, PNPLA6, POLR1F, PRKCE, RAD51AP1, RALGPS2, RHPN1-AS1, RNF31, RPGRIP1L, RPS6KA1, SDC3, SEMA4D, SKIC2,
SLC12A5, SLC20A2, SLC38A12, SLC5A5, SMARCAL1, SOAT2, SRPX, STEAP1, SUZ12P1, TEP1, TNFSF13, TRIM36, TRMT2A, TUBA3C, VEGFC, XK, XRCC3, ZNF430, ZNF446, ZNF480, ZNF652, ZNF813, ZNHIT2
